LJP008 A375 24H-VE821-10
Homo sapiens, Enrichr library LINCS L1000 Chem Pert

Set type: genes differentially expressed after treatment with a drug or compound
Resource: https://clue.io/

Up-regulated or higher (36):
GDF15, PSAT1, BIK, VDAC1, GPNMB, PCK2, HTATIP2, NARS1, DDIT3, PHGDH, NUPR1, TENT5A, YARS1, SLC38A1, MOCOS, RRAGD, PPIC, HMOX1, VAT1, PSAP, RABGGTB, TPD52L1, CDKN1A, AMIGO2, NRCAM,
SNHG32, S100A8, SQSTM1, ME2, CD55, FTH1, VLDLR, SLC25A14, GNPDA1, MVP, ASNS

Down-regulated or lower (51):
FGFR1 CSTA MGP SDC2 PEG3 FZD7 GIMAP6 CA12 FCER1A KCTD12 SERPINA1 COL4A6 MELK IL1R2 LMNB1 H4C3 GINS1 LTF IGFBP4 TSPAN8 ENPP2 CD9 CLPX FGL2 CCNA2
FABP4 LIG1 CHEK2 KRT14 SOX9 NAA15 CCND2 BPTF CLEC4A PCK1 USP7 SMAD3 SNRPB TOP2A TF CEACAM1 IGL CCR2 LPAR6 IL27RA ANPEP TMPO ARHGDIB NMT2 CCNE2
ADAM28
